# TMEM104

Organism: Homo sapiens
Source: CM4AI KOLF21J CRISPRi Gene Perturbation Atlas, Harmonizome

Up-regulated genes (250):
AADACL3 ABCA9 ABHD6 ABLIM3 ABTB3 ACOX2 ACTR3C AGO1 AIPL1 AMOTL1 ANKRD30B AP3D1 APEX1 APOA1 APOBEC4 AQP10 ARHGEF10 ASCL3 ASTL BBS4 BCO2 BPTF BTBD16 C15orf62 C1orf141
C1orf146 CACNG1 CARD16 CBX2 CCDC81 CCDC92 CCDC9B CCN5 CCNG2 CCNO CD160 CERS3 CFAP43 CFAP73 CGA CIB4 CKAP4 CLEC14A CLEC5A CNGB1 COL6A6 CPO CRABP1 CRYGN CSDC2
CTF1 CWC22 CXCR2 CYP26C1 DCDC2B DCTPP1 DEFB134 DERPC DGAT2L6 DOLK DRD1 DSG1 DYNC1H1 ELP6 EMCN ENO2 ERAS F2 F2RL2 FAM151A FAM47E FBXL17 FNDC1 FNDC11 FOXL2NB
FPR2 FRMD4B GABRD GABRR3 GCNT2 GFI1B GFY GGN GH2 GIPR GJA9 GJB1 GLDC GMCL2 GNGT2 GOLGA8H GPR33 GPR37L1 GPR6 GPRC5A GRIN2A GRN GTSF1 H4C12 H4C15
HBA1 HDHD2 HIC2 HNRNPH3 HP HRC HSD11B1 HTRA3 IDO2 IFI6 IFIT1B IL17B IL2RB IL6 IRX5 ISL2 ITIH6 IZUMO1 KCNH1 KCNK13 KIF12 KLHL35 KLK4 LAMP3 LDHC
LIPF LRRK2 LSM12 LY6G5C LYST MAGIX MAMDC4 MAP1S MBTPS2 MCM2 MEIG1 MEOX1 MEOX2 MGRN1 MNX1 MPL MREG MRS2 MSANTD7 MT1M MTHFSD NKD2 NOD1 NOTUM NPIPB8
NPY2R NT5C1B NT5DC4 NUP160 NXNL1 OLIG1 OR2J1 OR4D1 OR6J1 P2RY6 P2RY8 PADI1 PBOV1 PCDHB10 PDLIM1 PGA5 PHC1 PI16 PIWIL1 PLA2G5 PLD6 PLIN4 PPM1N PSD4 PSMB4
PSMC1 PTGER3 PTGS1 RAB7B RAF1 RASL11A RASSF10 REELD1 RFPL2 RHCG RLN1 RTN4RL1 S100P SAG SCIN SCN10A SCN3A SHISA3 SIAH3 SIDT1 SLC38A8 SLC5A9 SLC6A4 SLC7A1 SLCO1C1
SLIT2 SMCO3 SMIM45 SMPD1 SPDYE6 SPMAP1 SPR SPSB3 SRGN SRR SRRM2 SYCP3 SYNJ2BP SYNRG TAF7L TDO2 TDRD6 TEKT5 TEX101 TEX13B TEX29 TEX38 TEX53 TMC8 TMEM45B
TNS4 TP63 TPH1 TRIM58 TRIM73 TRPC3 TSNARE1 TSPO TUBB8 TWF1 TWNK UCP1 UCP3 UGT1A7 UTS2 UTS2B WAS XKR9 YTHDF2 ZER1 ZNF324B ZNF483 ZNF790 ZNF862 ZPBP
